Gene set: CRCGN017_MCF10A.WT.HP_24H:B24
Species: Homo sapiens
Database: Harmonizome dataset Carcinogenome Chemical Perturbation Carcinogenicity Signatures
Description: 4-aminodiphenyl 10.94 um perturbation at 24 h in MCF10A.WT.HP (Carcinogenome)
Set type: small molecule perturbation
Association: gene-small molecule perturbation associations by differential expression of gene following small molecule perturbation
Measurement: gene expression by L1000 assay

Increased expression (31):
- ZW10 (zw10 kinetochore protein)
- CHMP6 (charged multivesicular body protein 6)
- AGR2 (anterior gradient 2, protein disulphide isomerase family member)
- PTGS2 (prostaglandin-endoperoxide synthase 2)
- TSEN2 (tRNA splicing endonuclease subunit 2)
- SNAP25 (synaptosome associated protein 25)
- PACSIN3 (protein kinase C and casein kinase substrate in neurons 3)
- USP7 (ubiquitin specific peptidase 7)
- DNAJB2 (DnaJ heat shock protein family (Hsp40) member B2)
- TIMM17B (translocase of inner mitochondrial membrane 17B)
- LSR (lipolysis stimulated lipoprotein receptor)
- ZBTB24 (zinc finger and BTB domain containing 24)
- TMEM186 (transmembrane protein 186)
- IGHMBP2 (immunoglobulin mu DNA binding protein 2)
- PTS (6-pyruvoyltetrahydropterin synthase)
- MCUR1 (mitochondrial calcium uniporter regulator 1)
- ZBTB35 (zinc finger and BTB domain containing 35)
- OLFML2B (olfactomedin like 2B)
- BARD1 (BRCA1 associated RING domain 1)
- WIF1 (Wnt inhibitory factor 1)
- LSM3 (LSM3 homolog, U6 small nuclear RNA and mRNA degradation associated)
- CENPE (centromere protein E)
- CTNNAL1 (catenin alpha like 1)
- DEXI (Dexi homolog)
- SCAF8 (SR-related CTD associated factor 8)
- CEBPD (CCAAT enhancer binding protein delta)
- MKRN2 (makorin ring finger protein 2)
- NEFM (neurofilament medium chain)
- TMEM168 (transmembrane protein 168)
- LANCL2 (LanC like glutathione S-transferase 2)
- METTL18 (methyltransferase 18, RPL3 N3(tau)-histidine)

Decreased expression (25):
- SGK1 (serum/glucocorticoid regulated kinase 1)
- DNAJA3 (DnaJ heat shock protein family (Hsp40) member A3)
- CCDC86 (coiled-coil domain containing 86)
- FASTKD5 (FASTK mitochondrial RNA regulator 5)
- KRT14 (keratin 14)
- FKBP4 (FKBP prolyl isomerase 4)
- PPP2R5E (protein phosphatase 2 regulatory subunit B'epsilon)
- ADH5 (alcohol dehydrogenase 5 (class III), chi polypeptide)
- GDF15 (growth differentiation factor 15)
- CDPF1 (cysteine rich DPF motif domain containing 1)
- FAIM (Fas apoptotic inhibitory molecule)
- S100A8 (S100 calcium binding protein A8)
- RPS6KA1 (ribosomal protein S6 kinase A1)
- WASHC4 (WASH complex subunit 4)
- MEN1 (menin 1)
- CPM (carboxypeptidase M)
- TMEM140 (transmembrane protein 140)
- CAV2 (caveolin 2)
- TENT4A (terminal nucleotidyltransferase 4A)
- SLC28A3 (solute carrier family 28 member 3)
- SUPV3L1 (Suv3 like RNA helicase)
- SEMA3E (semaphorin 3E)
- PCOLCE2 (procollagen C-endopeptidase enhancer 2)
- MAP3K20 (mitogen-activated protein kinase kinase kinase 20)
- BAD (BCL2 associated agonist of cell death)
